# BRD-A13021932_BMS509744_A549_24_h_3.33_um

Organism: Homo sapiens
Source: Harmonizome dataset LINCS L1000 CMAP Signatures of Differentially Expressed Genes for Small Molecules
Set type: small molecule perturbation
Association: gene-small molecule associations by differential expression of gene following small molecule perturbation
Measurement: gene expression by L1000 assay

Increased expression (5):
ME1 TNC CXCL13 ENPP2 DUSP2

Decreased expression (6):
1060P11.3, FHL1, PLN, PRSS2, TGFBR2, TMEM123
